# Transciptome 18 Breast Llines GSE152102 1

Organism: Homo sapiens
Source: Enrichr library RNAseq Automatic GEO Signatures Human
Set type: genes differentially expressed between conditions of a GEO RNA-seq study

Up-regulated or higher (250):
CCNB2, ATXN7L3B, TMED7, EI24, SELENOW, ESYT1, PSMF1, TMED2, CANT1, GNB4, ANXA9, SLC50A1, GPC6, COL12A1, REEP5, EFEMP1, SUOX, MRPS16, SLC39A9, TMCO1, TGFB3, PDCD4, DYNC2H1, PTGER3, TMTC3,
FYTTD1, LYPLA1, LNPEP, SEPHS2, MDM2, AGR3, PAK2, RPS18, PHF20, ACOX1, RPL27, ESR1, ERLIN2, ARL6IP1, WSB2, ELF5, DCP2, PPP4R4, PCCB, SENP2, SEL1L, RPL35A, PRKAG1, COL4A5, TMEM106C,
BTF3, SRXN1, PLEKHF2, ANXA6, TPT1, GREB1, TP53I3, PTEN, LANCL1, SFXN2, WWC3, PXK, FAM114A2, CLDN1, DCPH1, FHL2, PFKFB3, GOT1, TSPAN13, SHOC2, CRABP2, AGR2, HIBADH, DCTN2, SCAMP1,
MAGED1, MCCC1, PFDN5, CPNE3, IDI1, DHX40, AC004381.6, MLF1, COXFA4, SLC30A5, ALDOC, TMEM167A, KCNK2, UBL3, SDHC, NFIA, RPS14, XBP1, DHTKD1, KDELR2, GHITM, PAIP2, TMED10, MGP, WBP1L,
ATP5F1B, POLR2H, TMBIM4, NNT, HILPDA, RPL10A, TOR1B, PHTF2, NUDT4, SSR2, ARMCX2, ACTL6A, SLC40A1, PBX1, VAV3, CXCL12, GSTM3, NCAM2, EDEM3, TTC39A, VEZF1, AREG, KRT18, UBR7, STOM,
SUN1, ATP10A, OCIAD1, ERH, FOXA1, SEMA3C, SORD, SORL1, PIGS, PRUNE1, EIF2AK1, PRLR, PCYT1A, MAGEA12, PAPSS2, SEC24C, TRAPPC4, LRIG3, TMEM45B, FAM8A1, COX15, XPOT, TFRC, GAGE1, AR,
MAP3K1, ARL3, CLTC, TUBA1A, MARCHF6, TRPS1, PPM1K, VPS26B, TSPAN31, CCPG1, TENM3, CSNK2A1, ADCY6, PARL, CCNG1, IMPDH2, BZW2, CLU, NDUFB5, LRIG1, ENSA, ALDH9A1, APLP2, SPTLC2, MED13L,
ERBB3, GRHL2, SPCS1, SMUG1, HEXB, NEBL, CA12, GHR, SLC9A2, LTBP1, MPP7, CREB3L4, AMFR, GLUD1, JAK1, CSTF2T, ATP6V1A, ALDH6A1, HSD17B8, GNS, FKBP4, POLR2M, AZGP1, FAS, LTAP1,
KLHDC3, IGFBP4, PGCKA1, PREPL, CITED2, UQCRC2, YTHDF3, ZNF727, NUDCD3, C6orf89, AHNAK, ACAT1, CHCHD2, GPD1L, SDF2, CCNB1, PSMC5, RSL24D1, UBFD1, MAGED2, TOB1, RAB18, CT45A3, SATB1, GPR160,
RERG, MRPS23, HLTF, ABCC11, PGR, TAF7, ARHGAP35, EIF4B, SERPINA6, PRDX6, MYNN, LURAP1L, ACAP2, TMBIM6, ADK, RPL9, CCDC117, EMP2, LMBRD2, MRPS27, AP2M1, PDHB, RNF41, TM9SF2, THSD4

Down-regulated or lower (250):
AC013461.1, ACSL4, ACTBL2, ADGRF1, AFDN, AGPS, AHR, AIDA, AKAP12, ALDH1A3, AMIGO2, AMOTL1, ANXA1, ANXA3, APOL6, ARID1A, ATL2, ATP1B1, ATP9A, AXL, B4GALT5, BCAT1, BIRC3, BMAL2, BTG3,
C3, CAPN2, CAV1, CAV2, CBFB, CCDC71L, CCDC88A, CCL2, CCL20, CCNA1, CD44, CD9, CDH13, CDH2, CDK6, CFB, CHML, CHMP1B, CLIC4, CLMP, CNTLN, COL8A1, COXFA4L3, CSGALNACT1, CTSC,
CTTNBP2NL, CXCL1, CXCL3, CXCL6, CXCL8, CYLD, CYP1B1, DAPK1, DCBLD1, DCBLD2, DDX60L, DENND2B, DNER, DPYSL2, DSE, DUSP16, DYNC1LI2, ECHDC1, EGFR, EIF2AK2, ELL2, EMP1, ERAP2, ERO1A, ERRFI1,
ESF1, ETV6, EXT1, F3, FADS1, FAP, FAT1, FBN1, FDCSP, FHOD3, FN1, FOSL2, FOXN2, FRMD6, FSTL1, FTH1, FZD6, GCLM, GDA, GLS, GNE, GOLGA8A, GPRC5A, GRAMD1B, GREM1,
HAUS6, HDAC9, HEPHL1, HIF1A, ICAM1, IGFBP3, IL1A, IL20, IL24, IL36G, IL6, ITGA1, ITGB8, JAG1, KIRREL1, KLHL5, KYNU, LAMA3, LAMC2, LCN2, LIMCH1, LIPG, LRRC8D, MACF1, MALT1,
MAP4K4, MAP4K5, MCTP2, MET, MICAL2, MOCOS, MSN, MTCL1, MTHFD2L, MYO1B, MYO5B, MYOCD, NAB1, NAE1, NAMPT, NAPG, NCOA7, NFKBIA, NFKBIZ, NIN, NR3C1, NRIP1, NRP1, OSMR, OVOS2P,
PAPPA, PDE4D, PDE8A, PDLIM5, PDP1, PGM2L1, PHLDB2, PLAT, PLSCR1, PMEPA1, PODXL, PPP4R1, PRKAR2B, PSIP1, PTPN12, PTPN2, PTPRG, PTPRM, PXYLP1, PYGL, QKI, RAB31, RABGGTB, RALGAPA2, RARRES1,
RASSF8, RDH10, REL, RFK, RIMKLB, RIN2, RND3, RNMT, RP11-382A20.3, RP11-726G1.1, RP5-862P8.2, RPAP2, RPL9P8, RPS6KA3, S100A8, S100A9, S100P, S1PR1, SAMD9, SAT1, SAV1, SERPINB1, SERPINB2, SERPINB3, SERPINB4,
SERPINB5, SERPINB7, SESTD1, SFRP1, SGK1, SH3KBP1, SH3TC2, SLC12A2, SLC16A1, SLC25A37, SLC39A8, SLC43A3, SMAD3, SMC5, SMCHD1, SOD2, SOX4, SPART, SPEN, SPIRE1, SPTBN1, SRGAP2C, SRSF4, ST6GALNAC5, STEAP4,
SVIL, SYT14, TGFB2, TGFBI, THBS1, THOC1, TM4SF1, TMEM45A, TMPRSS3, TNC, TNFAIP3, TNFAIP6, TNFRSF21, TP53BP2, TPM4, USP14, WNT5A, YES1, ZC3H12C, ZDBF2, ZDHHC13, ZDHHC2, ZFAND5, ZNF644, ZNF714

Study: GSE152102
